Gene set: CPC014 MCF7 6H-t5212475-10.0
Species: Homo sapiens
Database: Enrichr library LINCS L1000 Chem Pert
Set type: genes differentially expressed after treatment with a drug or compound
Resource: https://clue.io/

Up-regulated or higher (25):
- AASS (aminoadipate-semialdehyde synthase)
- AKAP9 (A-kinase anchoring protein 9)
- ALDOB (aldolase, fructose-bisphosphate B)
- AMT (aminomethyltransferase)
- AMZ2 (archaelysin family metallopeptidase 2)
- APOE (apolipoprotein E)
- ARHGAP25 (Rho GTPase activating protein 25)
- CAPRIN1 (cell cycle associated protein 1)
- DTL (denticleless E3 ubiquitin protein ligase adapter)
- FAM149B1 (family with sequence similarity 149 member B1)
- GATA3 (GATA binding protein 3)
- HSPH1 (heat shock protein family H (Hsp110) member 1)
- IGHM (immunoglobulin heavy constant mu)
- INVS (inversin)
- LOXL1 (lysyl oxidase like 1)
- MELK (maternal embryonic leucine zipper kinase)
- PKP3 (plakophilin 3)
- PTK2B (protein tyrosine kinase 2 beta)
- RNF34 (ring finger protein 34)
- SH3BP5 (SH3 domain binding protein 5)
- SIRT3 (sirtuin 3)
- SPACA9 (sperm acrosome associated 9)
- SYNGR3 (synaptogyrin 3)
- TMEM258 (transmembrane protein 258)
- ZC3H7B (zinc finger CCCH-type containing 7B)

Down-regulated or lower (19):
- ADAMTS7 (ADAM metallopeptidase with thrombospondin type 1 motif 7)
- CALU (calumenin)
- GABBR2 (gamma-aminobutyric acid type B receptor subunit 2)
- GUF1 (GTP binding elongation factor GUF1)
- HESX1 (HESX homeobox 1)
- HUNK (hormonally up-regulated Neu-associated kinase)
- HUS1 (HUS1 checkpoint clamp component)
- ITGB5 (integrin subunit beta 5)
- KCNJ16 (potassium inwardly rectifying channel subfamily J member 16)
- LARP1 (La ribonucleoprotein 1, translational regulator)
- MYO10 (myosin X)
- NRXN2 (neurexin 2)
- PDE4DIP (phosphodiesterase 4D interacting protein)
- RFPL2 (ret finger protein like 2)
- SLC3A2 (solute carrier family 3 member 2)
- TMEM97 (transmembrane protein 97)
- TP53BP1 (tumor protein p53 binding protein 1)
- TRIM13 (tripartite motif containing 13)
- YRDC (yrdC N6-threonylcarbamoyltransferase domain containing)
